# Dsrna-Sting-Interferon Potentiates Pd-1 Check-Point GSE146076 3

Organism: Mus musculus
Source: Enrichr library RNAseq Automatic GEO Signatures Mouse
Set type: genes differentially expressed between conditions of a GEO RNA-seq study

Up-regulated or higher (250):
2700099C18Rik, 4930523C07Rik, Ace, Adcy3, Adgrl1, Afap1l1, Agrn, Ak4, Aldh16a1, Amotl1, Angptl2, Ankk1, Ankrd37, Antxr1, Arhgef40, Asf1b, Atf3, Atp5f1e, Atp6-ps, Atp9a, Bnip2, Bok, CAAA01147332.1, Capg, Cbx6,
Ccn1, Ccng2, Cdk5rap2, Cep250, Cib2, Clca3b, Cldn7, Cmtm4, Col16a1, Col18a1, Col4a2, Col4a5, Coro2a, Cox7a2l, Crlf2, Csf3, Ctbp2, Cyp26b1, Ddi2, Dusp18, Echs1, Eci2, Eef1b2, Eef2, Eeig2,
Egln3, Eif1, Erdr1x, Etv4, Fanca, Fau, Fbxo9, Fgfr3, Flna, Fndc1, Fzd4, Gch1, Glb1, Gm10273, Gm12481, Gm13461, Gm14137, Gm14288, Gm14388, Gm14494, Gm15428, Gm15500, Gm15501, Gm15801, Gm17743,
Gm20431, Gm26920, Gm28437, Gm28661, Gm28778, Gm37240, Gm43555, Gm5641, Gm8783, Gm8797, Gm9625, Gm9761, Gm9790, Gprc5b, H2bc22, Haus4, Hdac7, HIST1H2AP, Hk2, Hook2, Hr, Hspa4l, Hspg2, Id1, Ier5l,
Igsf9, Il3ra, Impdh2, Ing1, Itga2, Itga3, Jag2, Kcnn4, Kctd11, Klf15, L1cam, Lamb1, Lamb2, Lamb3, Ldha, Lif, Lix1l, Ltbp2, Ltbp4, Maff, Map3k10, Mapk11, Megf6, Mfge8, Mpdz,
Mtrnr2l7, Mvb12b, Nab2, Ndfip1, Nes, Neurl1b, Neurl3, Nfya, Ngef, Noct, Nr2c2, Nr2f6, Nup133, Nup188, Oaz1, Olfml2a, Id3, Or2y7, P4ha1, Papss1, Pcna-ps2, Pcsk6, Pex6, Phldb1, Pim3,
Plac9, Plcd3, Plxnb1, Ppm1f, Ppp1r18, Ppp1r2-ps4, Ppp1r35, Mbp, Prx, Ptms, Ptprs, Pxdc1, Pxdn, Rack1, Rbpj-ps3, Rbx1-ps, Rfc4, Rhbdl2, Rhou, Rnaset2a, Romo1, Rpl10, Rpl13, Rpl13a, Rpl14,
Rpl15, Rpl22, Rpl22l1, Rpl27, Rpl3, Rpl34, Rpl36, Rpl37, Rpl37a, Rpl38, Rpl9, Rplp0, Rplp1, Rps11, Rps12-ps3, Rps14, Rps15a, Rps17, Rps18, Rps19, Rps20, Rps21, Rps23-ps1, Rps25, Rps3,
Rps4x, Rps5, Rps6, Rps7, Rsrp1, Samd14, Sdf2, Sema4c, Serpine1, Sgip1, Sh3tc2, Sigirr, Sirpa, Slc12a4, Slc14a1, Slc15a2, Slc37a4, Slc6a6, Slco4a1, Smad3, Snrpe, Sorcs2, Spef1, Spry1, Srebf1,
Srsf9, St3gal1, Stx2, Surf1, Tedc1, Tgfa, Tgif2, Tinagl1, Tk1, Tlnrd1, Tmed2b, Tnfaip2, Tnfaip3, Tnfrsf12a, Tnni2, Tpt1-ps3, Trib1, Tspo, Ttyh2, Wdr90, Wif1, Wtip, Zbed6, Zdhhc18, Zfp395

Down-regulated or lower (250):
Arhgap29, Phf11d, Ifit1, Krtap1-5, Tnfsf13, Sult1c2, Cspp1, Tmed5, Gm94, Gm6166, Psenen-ps, Il18, Apol9b, Ifih1, mt-Co2, Ptp4a3, Parp12, Serpinb9, Clec2d, Samd9l, Gss, Mx1, Epha7, Gpt, Irf9,
Zfp750, Acss2, Stat1, Sbsn, Alg3, Lypd8l, Kank4, Suox, mt-Nd4, Kank1, Kdm1b, Dennd10, Dtx3l, Parp14, Nupr1, Trim12c, 1810009A15Rik, Cdcp3, Chmp1b, Myo6, Sprr2a1, Rogdi, St8sia6, Asb13, Krt10,
Kit, Acbd5, Isg15, BB114814, Ifi203, Ugt2b34, Mbnl1, Krt5, Rptn, Vma21, Ifit3, Sp8, RP23-145I16.3, Sec62, Idi1, Gsta3, Gabrp, Ifitm1, Dsg4, Ids, mt-Nd6, Ankrd1, Psca, Bcap29, Ube2l6,
Mrpl41, Gsdmc2, Krt16, Ly6d, Krt6a, mt-Cytb, Pmaip1, Ifit3b, 9930111J21Rik2, Gm10175, S100g, Nipal1, Ly6g6c, Adh7, Sco2, Ugt1a1, Cxcl5, Dpysl3, Krt17, Trp53inp1, Il33, Dhx58, Xaf1, Dmkn, Irgm2,
Hes1, Tnc, Hexim1, Entpd8, Hmgcs1, Slc23a3, Enpp2, Rabgap1l, mt-Nd2, Oas1a, Sox2, Zfp518a, Ppbp, Ifit2, Tff1, Rps6-ps4, Akap12, Zc2hc1c, Upk3a, Krt79, Ddx60, Ifi204, Vnn1, Aqp3, Pxmp4,
Rpl14-ps1, Gm10163, Fam3b, Krt23, mt-Nd1, Carnmt1, Rbis, Resf1, Rnaset2b, Ceacam1, RP24-560O24.2, Nsun3, Acta2, Krt4, Gsdmc3, Oasl2, Polr3g, Gm7206, Gda, Smim8, Gbp7, Parp9, Tgm1, Slc7a11, Irf7,
mt-Nd3, Abo, Dsc3, Oas3, Ccng1, Irgm1, Prr9, Llph-ps2, Sprr2a2, Cyp2f2, Sytl2, Trim34a, Cep15, Cxcl3, mt-Nd5, Gm21596, Ifi202b, Stat2, Ctsa, Tent5a, Igtp, Mx2, Gas6, Vmn1r-ps128, Rtp4,
Anxa8, Frmd4a, Golph3l, Pcmtd1, Ifit1bl1, Clca1, Il20rb, Alas1, Chpt1, Lgals3bp, Rpl15-ps3, Pigr, Selenop, Rsad2, Eif2b2, Gm12715, Tom1, Gstp2, Sumo2, Nkx3-1, Tap1, Prex2, Slfn2, Krt14, Sema3d,
Dsg3, Ackr3, Lgals9, Ndufa12-ps, Cald1, Tmem72, Plagl1, Irag2, Rpl30-ps9, Tmem123, Cyp4v3, Gm7367, Rps16-ps2, Lrif1, mt-Co3, Zfp994, Lypla1, mt-Atp6, Sprr2a3, Scgb1a1, Fads2b, Homer2, Sptssb, Porcn, Ifi44,
Gm13611, Rps25-ps1, Echdc1, Serpinb6b, Tgm2, Aldh1a1, Oasl1, Gsto1, Krt78, B2m, Cxcl10, Krt13, Nedd9, Gstm1, Cbs, Oas1g, Apol9a, Slc16a13, Krt15, Hcfc1r1, Mcam, Krt1, Herc6, Slurp1, Mal2

Study: GSE146076
